Organism: Homo sapiens
Source: Enrichr library RNAseq Automatic GEO Signatures Human
Set type: genes differentially expressed between conditions of a GEO RNA-seq study

Up-regulated or higher (250):
ABI2, ACOX1, ADCY3, ADIPOR1, AGO2, AKAP12, AL513122.2, ALDH9A1, AMOTL2, AMPD3, APPL2, ARHGAP32, ASAP2, ATAD2, ATP5F1C, BAZ1A, BCKDK, BCL7A, BDP1, BEND4, BLCAP, BTBD2, BTBD3, C14orf132, C18ORF21,
C18orf32, CACNA1G, CACNA2D1, CAMKV, CBX2, CBX6, CCM2, CCNE2, CDC14B, CDCA2, CDH24, CDKN1A, CDS2, CELF4, CEP170B, CERS6, CHLSN, CHMP3, CHP1, CKM, CLCN5, CNRIP1, COL18A1, COL4A2, COLGALT1,
COPS7B, COQ8A, COX6C, CPEB4, CRIP2, CRK, CUL4A, DCAF16, DCP1A, DCP2, DCTD, DDX11, DERL2, DIPK2A, DLC1, DLG5, DLST, DNAJB5, DNM1, DPYSL5, DRAXIN, E2F7, EDC4, ELAVL3, EMILIN3,
ENTR1, EPG5, EPHA2, ERLIN1, ERLIN2, ERRFI1, ETF1, FHL1, FXYD6, GADD45A, GALC, GALNT14, GALNT16, GATC, GGA2, GJD2, GLDC, GMFB, GNA12, GPATCH8, GPRIN3, GTPBP1, HELLS, HMGB2, HOOK1,
HPCAL1, HSPA4L, IGF2, INSIG1, INSR, INTS1, IPO9, ITPKB, ITPR3, KCNAB3, KCNN1, KCNQ5, KEL, KPNA3, LCMT1, LRRC8B, MAD1L1, MAP3K9, MBNL3, MBOAT2, MED15, MEIS2, MIEF1, MRPS27, MSMO1,
MTMR1, MYL12A, MYOM2, MYT1, NCR3LG1, NCS1, NEMP1, NEUROG1, NFIA, NFKB1, NLN, NOLC1, NPTX1, NUP43, NUTF2, OXCT1, PAFAH1B2, PAN2, PAPSS1, PARN, PDGFC, PDXDC1, PFKM, PFKP, PIP5K1C,
PITPNA, PITPNM1, PLA2G12A, PNMA2, POLR3D, POM121, POM121C, PPP2R2A, PPP2R5D, PRKAR2A, PROM1, PRTFDC1, PSMD10, PSMD13, PSTPIP2, PTBP2, PTPN11, PTPN9, RAB39A, RAB3A, RAC1, RAD1, RALBP1, RBPJ, RELCH,
RFWD3, RIPOR1, RNF4, RNF40, RNF41, RP11-261C10.7, RP11-424C20.2, RP11-51O6.1, RPL21P75, RPUSD3, SAMD8, SBDS, SBK1, SCAF11, SEH1L, SEL1L3, SEPTIN5, SETD1A, SFRP2, SHD, SHISA5, SLC35E2B, SLC39A10, SLC71A2, SMARCC2,
SMC2, SMG7, SOX6, SPON1, SPRED2, SPTBN2, SRGAP2, ST6GALNAC5, SYTL4, TAF1, TAF15, TAFA5, TBC1D14, TBCD, TCF25, TCF4, TCP1, TMEM161A, TMEM170A, TMEM170B, TMEM94, TNPO1, TNRC6C, TPGS2, TRAF3,
TRIM33, TTC5, TTYH3, TUSC3, TXN2, TXNDC16, UBE2J1, UHRF1, UNC119B, UPF3B, USP37, VAMP7, VHL, VMP1, WBP1, WDR45B, WDR62, WDR82, WSB2, XRCC6, ZCCHC2, ZEB2, ZMIZ2, ZNF322P1, ZNF608

Down-regulated or lower (250):
ABCC4, ACOT11, ACSL6, ADAM19, ADCY1, ADGRL3, AGPAT3, AKNA, ALK, ANKRD33, ANXA5, AQP1, AQP3, ARHGAP26, ARHGEF17, ARHGEF28, ARID5A, ARL15, ARL4C, ARR3, ATOH7, ATP1B1, ATP8A2, BCAM, BHLHE40,
C1QL3, C6orf132, C7orf33, CABP5, CACNA1S, CAMK2G, CAMK2N1, CAST, CCNJL, CD19, CDHR1, CGNL1, CHRNA9, CHST1, CHST2, CLDN5, CMPK1, COBLL1, CPEB1, CRTC3, CTNNA2, DBH, DKK3, DOC2B, DOCK8,
DPP4, DSP, DTX1, DUSP5, EFNB2, ELK3, EPAS1, ESPN, FAM107A, FAM117A, FAM135B, FAM241A, FAM78A, FLNB, FLRT2, FRAS1, FRMD3, FRMPD1, FYCO1, GABARAPL1, GABBR2, GADD45G, GCOM1, GDPD5, GFRA1,
GFRA2, GGT5, GMPR, GNAT1, GNAT2, GNB5, GNGT2, GNLY, GPR37L1, GPX3, GRAMD1B, GRAMD4, GRK1, GRK5, GRM4, GSN, GSTM3, GUCA1A, GUCA1B, HEG1, HIVEP3, HS6ST1, HTATIP2, IGSF9, IL13RA1,
IMPG1, INSM2, IQSEC1, ITGA8, ITM2C, JARID2, KCNF1, KCNH6, KCNK3, KCNS3, KCNV2, KIAA1755, KIF13A, KLF2, KLF6, KLF7, LEFTY2, LHFPL4, LRRC55, LYN, LYPD2, MAB21L1, MAPKAPK2, MARCHF4, MATN2,
MDGA1, MELTF, MICAL2, MPP7, MSRB3, MTURN, MVP, MXRA5, MYCL, MYH11, MYH14, MYO1D, MYO5B, NANOS1, NCMAP, NDRG1, NEDD4L, NEDD9, NES, NEURL1, NFASC, NFE2L3, NIPAL3, NR2E3, NR3C1,
NRBP1, NRP2, NXNL1, OLAH, OLFM2, ORAI1, OSBP2, PADI2, PAFAH2, PBXIP1, PCARE, PCP2, PDE6A, PDE6C, PDE6H, PHLDB2, PHYHIP, PKN2, PLAG1, PLD4, PLXNA2, PPP1R27, PRPH2, PSD4, PTER,
PTPN23, R3HCC1, RASD1, RBM47, RCAN3, RCVRN, RD3, REEP1, REEP3, RGL1, RGS6, RHOB, RHOBTB1, RHOU, RIMBP3, RIMBP3C, RNF11, RNF152, RNF183, RNH1, ROM1, RP1, RP11-20I23.1, RP11-574F21.3, RP1L1,
RRBP1, RSPO1, S100A13, S100A16, S1PR3, SAMD4A, SARDH, SCN1B, SEMA4B, SEMA6D, SEPTIN4, SERTAD4BP, SHF, SLAIN2, SLC13A2, SLC39A11, SMAD5, SNAP23, SNX29, SOX9, SPSB1, SUSD2, SYT17, TAGLN2, TDRD7,
TESC, TFF1, THPO, TIAM2, TIMP2, TLN1, TMEM167B, TMEM184A, TNC, TNNC1, TNR, TOGARAM2, TSPAN14, TWF1, TXNIP, UNC119, UNC13D, USP18, VTN, YPEL2, ZBTB38, ZBTB7C, ZFP36L1, ZNF503, ZRSR2P1

Gene set: Tumor-Promoting Functions Uhrf1 Retinoblastoma GSE135424 1
Study: GSE135424
